Clofibrate-500 mg/kg in Corn Oil-Rat-Skeletal muscle-3d
Rattus norvegicus, Enrichr library DrugMatrix

Set type: genes differentially expressed in rat or human cells and tissues after a compound
Resource: https://ntp.niehs.nih.gov/drugmatrix/

Up-regulated or higher (316):
Abcf2, Abra, Abtb1, Acaa2, Acadl, Acadm, Acadvl, Acsl1, Acsl4, Acta1, Actn2, Actn3, Acyp1, Adamtsl4, Auh, Akr1a1, Alpk3, Ankrd9, Ap2m1, Arl2bp, Arrdc2, Asb8, Atg101, Atp1a3, Atp5mc2,
Atp6v1c1, Bag6, Bcap31, Bckdk, Bhlhe41, Bola1, Bri3, Bsg, Btf3, C1qbp, Cacnb1, Camk2b, Capn3, Card19, Ccn2, Cd36, Cd63, Cd99l2, Cdadc1, Cdv3l1, Cebpd, Chac1, Churc1, Ciao2b, Cib2,
Cidea, Cisd1, Ckm, Cldnd1, Clpp, Clpx, Clu, Cmbl, Cops2, Cops4, Coq10a, Cox17, Cox19, Cox5a, Cox8b, Cpt1b, Cpt2, Crat, Creg1, Cryab, Csrp3, Cul3, Cuta, Dars1, Ddx1,
Decr1, Depp1, Dgat2, Dgcr6, Diaph1, Dusp3, Echs1, Eci3, Egln1, Egln3, Eif3a, Eif3g, Eif4ebp1, Eif5, Eif5b-ps1, Emc3, Enc1, Entrep1, Etf1, Evi5l, Exosc5, Fam174a, Fbxo6, Fbxw5, Fhl1,
Fkbp5, Folr1, Fth1, Gabarap, Glul, Golga4, Gpcpd1, Gpihbp1, Gpnmb, Gyg1, Hadhb, Hddc3, Hectd1, Herpud1, Hprt1, Hspb7, Hspb8, Igfbp6, Il15, Ipo7, Irf7, Ivd, Jtb, Kars1, Klc1,
Klf15, Klf9, Klhdc3, Klhl41, Kpna3, Lamp1, Lgals1, LOC120101643, LOC494529, Lrrfip2, Ltap1, Lyplal1, Maf1, Map1a, Med25, Mllt3, Mlycd, Mrpl30, Mrps23, Mrps35, Mss51, Mtarc2, Mtdh, Mustn1, Myf6,
Myl11, Mylk2, Myoc, Myot, Nap1l1, Naxe, Ncaph2, Ndufaf8, Nedd4, Nek7, Net1, Ngdn, Nit1, Nol3, Nomo1, Nploc4, Npm1, Nudt4, Nudt7, Oas1k, Obscn, Optn, Orai1, Oser1, Oxsr1,
Pde4dip, Pdk2, Pdk4, Pdlim3, Pdp1, Pdrg1, Per1, Pfdn2, Pfkfb1, Pfkm, Pgm1, Phlda3, Phospho1, Pik3ip1, Pitrm1, Pkig, Plaat3, Plec, Plekhf1, Plpp7, Pmpca, Pmvk, Pnpla2, Polr2c, Ppm1a,
Ppp1cb, Ppp1r3c, Ppp3ca, Prdx1, Prps1, Psenen, Psma1, Psma4, Psma5, Psma6, Psmb3, Psmb7, Psmc1, Psmc2, Psmc5, Psmd11, Psmd12, Psmd13, Psmd2, Psmd3, Psmd4, Psmd6, Psme4, Ptp4a3, Pwwp2b,
R3hdm1, Rab12, Rab21, Rack1, Retreg1, Rex1bd, RGD1561181, Rheb, Rnf10, Rnf139, Rpl10, Rpl12, Rpl6, Rps19, Rps20, Rps3a, Rps6, Rps8, Rrad, Rtn2, Rtn4, Sar1b, Scn1b, Scnm1, Selenbp1,
Sertad1, Sesn1, Sgcb, Sh2b2, Slain2, Slc12a2, Slc25a20, Slc25a25, Slc25a30, Slc2a4, Slc35f5, Slc4a1ap, Smyd2, Snw1, Sod1, Sorbs1, Spns1, Stmp1, Stx4, Sult1a1, Sumo3, Tcea3, Tcp1, Tfb2m, Timm23,
Tle5, Tmem248, Tmem38b, Tmem43, Tmem82, Tmod4, Tmt1a, Tnfrsf12a, Tnfsf12, Tob2, Tpd52l1, Trim63, Tsc22d1, Tspan8, Ttc1, Ttn, Txlnb, Txn1, Txnip, Ubald1, Ube2b, Ube2j1, Ubqln4, Uckl1, Ugp2,
Urod, Usp2, Usp47, Vamp5, Vdac2, Vezt, Wbp2, Wdr45, Xirp1, Xpo7, Ybx3, Ypel3, Zfp36, Zfp541, Zfp598, Zwint

Down-regulated or lower (283):
Pxdn, Hrc, Pecr, Tjp1, Atp5mc1, Col6a3, Pgk1, Bzw2, Serp1, Hmga2, Akr1b1, RT1-Da, Slc16a3, Cfl1, Flna, Mpc1, Snrnp27, Psme2, Mrpl16, Col4a5, Bzw1, Kmt5c, Nrep, Id3, Tmem11,
Tagln2, Selenop, Ap1s2, Pts, Mfge8, Mfap5, Dusp7, S100g, Ca3, Cxcl12, Fcna, Atp5f1d, Dhrs11, Vps51, Vim, Akt1, Sub1, Pfdn1, Nexn, Myh11, Selenof, Ehd2, Tacr1, Sdhd, Ndufa5,
Mybph, Il2rg, Uqcrc2, Mybpc2, Rpl39, Nptxr, Ahdc1, Marcks, LOC100125365, Dyrk2, Gnb1, Cd74, Mknk1, Mdh1, Cox7a2l, Atp1b1, S100a16, Tmem109, Snrpb, Tmed9, Prap1, Ldb3, Bola3, Sparc, Cd48,
Mrps5, Arl6ip5, Ndufa10l1, Ppp3r1, Isg20l1, Wdr1, Tpm2, Lyz2, Fitm1, Cox6a2, Chst10, Thbs4, Popdc2, Tubb4b, Mrps28, Ltbp4, Smad5, Uqcc2, Tpt1, Ndufa3, Mrfap1, Tmem38a, Uba2, Sncg, Rps11,
Col5a3, Gadd45gip1, Ciapin1, Prr13, Banf1, Slc25a3, Prxl2b, Vegfa, Cnn3, Rarres2, Sox18, Ptpn11, Eef1b2, Timm10, Ldhal1, Tceal8, Sert1, Plk2, Chordc1, Abi3bp, Smap2, Nfib, Ndufs2, Anxa1, Capn15,
LOC690109, Ola1, Tppp3, Coa5, Timm17a, Plac8, Dlat, Calm2, Glod5, Ldha, Immt, Lamb1, Akt2, Ccdc80, Mdh2, Hacd1, Postn, Mgp, Nme2, Glycam1, Calm3, Trak1, Ssr2, Dhrs7c, Btbd1,
Atp5mc3, Myadm, Tfrc, Hnrnpm, Thap4, Stbd1, Trim35, Bpnt1, Tuba1b, Sh3bgr, Rpsa, Tpm4, Ndufv2, Zeb1, Pdlim1, Cav1, Tmem14c, Agl, Tardbp, Tsen34, Tspan12, Myh9, Stmn1, Col14a1, Hhatl,
Col6a1, Tpm1, Adora3, Arhgdib, Acta2, Ddit4l, Pcbp1, Idh3a, Spop, Tigar, Cltc, Serbp1, Tsc22d4, Micos10, Dffa, Apoe, Apln, Cacna2d1, Itgb1bp2, Araf, Msrb1, Inhbe, Smtnl2, Kcnt1, Atp5f1c,
Hspa5, Ankrd13c, Csrp1, Pnp, Cs, Arf4, Vdac3, Slc37a4, Casq1, Ankrd10, Slc25a4, Cav3, Uqcrh, Cdkn1c, Dnpep, Iqsec2, Suclg1, Casq2, Pabir1, Rab5if, Dstn, Tjap1, C13h1orf115, Prph, Col5a1,
Macir, Dusp2, Zfand6, Gask1b, Igfbp5, Col4a1, Bmal1, Ndufs7, Selenow, Nnat, Cdh13, Ccng1, Arl1, Kcna2, Dcn, Itm2c, Rnf7, Cxxc5, Mfn2, Nudt3, Phkg1, Mrpl42, Klhl5, Rtl8a, Hmgn1,
Rnpep, Ntmt1, Tmed7, Ndufb5, Cycs, Snx3, Hnrnpk, Tubb5, Tcf4, Arid2, Mrps30, Hopx, Pcolce, LOC685883, Mpz, Pmp22, Nlgn2, G0s2, Fos, Sdhb, Col1a1, Ghdc, Tagln, Atp5po, Cavin1,
Mgat3, Ndufb8, Atp5f1a, Eln, Mybpc1, Cox10, Sdcbp, Hrg
